# BB-45-NH69_0.01uM

Organism: Homo sapiens
Source: Harmonizome dataset NIBR DRUG-seq U2OS MoA Box Gene Expression Profiles
Set type: drug perturbation
Association: gene-drug perturbation associations by differential expression of gene following drug perturbation
Measurement: gene expression by RNA-seq

Dose=0.01uM, Mosapride, 5-HT4 Agonists targeting HTR4 (Novartis, 119584)

Increased expression (44):
TIMM8B, RPS3, RPL34, RPS5, FAU, RPLP2, NDUFA11, LGALS1, LAMTOR4, POLR2L, RPS15, COX6B1, S100A6, RPS18, S100A9, C12orf57, RPL18, ROMO1, RPL36, RPS14, SSR4, RPL37A, RPL28, NDUFS7, NAA38,
MRPL14, SNRPD2, C19orf33, PSMB3, PSMB6, DDTL, RPSA, GUK1, UQCR10, MRPL13, RPL15, POLR2I, SELENOM, PHPT1, GSTP1, ELOB, MYL2, RPS9, UBA52

Decreased expression (11):
PTPRA, KATNAL1, ACAD9, RECQL5, LDHD, XPO7, FAM217B, TXNDC5, COL4A2, ACOX1, LIN9

Link: https://pubchem.ncbi.nlm.nih.gov/compound/119584
